# Prestwick-981-3125

Organism: Homo sapiens
Source: Harmonizome dataset CMAP Signatures of Differentially Expressed Genes for Small Molecules
Set type: small molecule perturbation
Association: gene-small molecule associations by differential expression of gene following small molecule perturbation
Measurement: gene expression by microarray

Increased expression (98):
- ABCB4 (ATP binding cassette subfamily B member 4)
- ABCB6 (ATP binding cassette subfamily B member 6 (LAN blood group))
- ABI2 (abl interactor 2)
- ACADS (acyl-CoA dehydrogenase short chain)
- ALB (albumin)
- ALKBH4 (alkB homolog 4, lysine demethylase)
- AMPH (amphiphysin)
- AP5S1 (adaptor related protein complex 5 subunit sigma 1)
- APOD (apolipoprotein D)
- AREG (amphiregulin)
- ASAP3 (ArfGAP with SH3 domain, ankyrin repeat and PH domain 3)
- C11orf16 (chromosome 11 open reading frame 16)
- CAT (catalase)
- CATSPERZ (catsper channel auxiliary subunit zeta)
- CCDC71 (coiled-coil domain containing 71)
- CD59 (CD59 molecule (CD59 blood group))
- CEACAM21 (CEA cell adhesion molecule 21)
- CEP41 (centrosomal protein 41)
- CHRNG (cholinergic receptor nicotinic gamma subunit)
- CLIP1 (CAP-Gly domain containing linker protein 1)
- COL9A3 (collagen type IX alpha 3 chain)
- CRY2 (cryptochrome circadian regulator 2)
- CTDSPL (CTD small phosphatase like)
- CYLD (CYLD lysine 63 deubiquitinase)
- DMC1 (DNA meiotic recombinase 1)
- DNAJC16 (DnaJ heat shock protein family (Hsp40) member C16)
- DOCK6 (dedicator of cytokinesis 6)
- DVL2 (dishevelled segment polarity protein 2)
- ECE1 (endothelin converting enzyme 1)
- EFNA5 (ephrin A5)
- EHD1 (EH domain containing 1)
- ENDOD1 (endonuclease domain containing 1)
- FBXO31 (F-box protein 31)
- FGD1 (FYVE, RhoGEF and PH domain containing 1)
- FN1 (fibronectin 1)
- FZR1 (fizzy and cell division cycle 20 related 1)
- GAS6 (growth arrest specific 6)
- GLP1R (glucagon like peptide 1 receptor)
- HABP4 (hyaluronan binding protein 4)
- HOXD1 (homeobox D1)
- KCNJ14 (potassium inwardly rectifying channel subfamily J member 14)
- KCNN1 (potassium calcium-activated channel subfamily N member 1)
- KCTD13 (potassium channel tetramerization domain containing 13)
- KIF17 (kinesin family member 17)
- KLF3 (KLF transcription factor 3)
- LOC730101 (uncharacterized LOC730101)
- LRRN2 (leucine rich repeat neuronal 2)
- MAN1A2 (mannosidase alpha class 1A member 2)
- MAPK11 (mitogen-activated protein kinase 11)
- MAPKAPK2 (MAPK activated protein kinase 2)
- MLXIPL (MLX interacting protein like)
- MPDZ (multiple PDZ domain crumbs cell polarity complex component)
- MST1L (macrophage stimulating 1 like (pseudogene))
- NBL1 (NBL1, DAN family BMP antagonist)
- NFKBIB (NFKB inhibitor beta)
- NR4A3 (nuclear receptor subfamily 4 group A member 3)
- OMG (oligodendrocyte myelin glycoprotein)
- PAX3 (paired box 3)
- PBXIP1 (PBX homeobox interacting protein 1)
- PDGFB (platelet derived growth factor subunit B)
- PER3 (period circadian regulator 3)
- PFN2 (profilin 2)
- PLSCR4 (phospholipid scramblase 4)
- POMZP3 (POM121 and ZP3 fusion)
- PORCN (porcupine O-acyltransferase)
- PPARD (peroxisome proliferator activated receptor delta)
- PPIL2 (peptidylprolyl isomerase like 2)
- PPP2R3B (protein phosphatase 2 regulatory subunit B''beta)
- PREX2 (phosphatidylinositol-3,4,5-trisphosphate dependent Rac exchange factor 2)
- PRKCE (protein kinase C epsilon)
- PRPF18 (pre-mRNA processing factor 18)
- RAP1GAP (RAP1 GTPase activating protein)
- RPRM (reprimo, TP53 dependent G2 arrest mediator homolog)
- RRBP1 (ribosome binding protein 1)
- RTEL1 (regulator of telomere elongation helicase 1)
- RTL8A (retrotransposon Gag like 8A)
- S100A2 (S100 calcium binding protein A2)
- SBNO2 (strawberry notch homolog 2)
- SFI1 (SFI1 centrin binding protein)
- SGK2 (serum/glucocorticoid regulated kinase 2)
- SLC16A5 (solute carrier family 16 member 5)
- SLC1A3 (solute carrier family 1 member 3)
- SPRR1B (small proline rich protein 1B)
- SRPK3 (SRSF protein kinase 3)
- SRR (serine racemase)
- SUGP1 (SURP and G-patch domain containing 1)
- THBS1 (thrombospondin 1)
- TMC7 (transmembrane channel like 7)
- TMCC2 (transmembrane and coiled-coil domain family 2)
- TNKS (tankyrase)
- UBOX5 (U-box domain containing 5)
- WASF3 (WASP family member 3)
- YPEL1 (yippee like 1)
- ZC3H7B (zinc finger CCCH-type containing 7B)
- ZER1 (zyg-11 related cell cycle regulator)
- ZMIZ2 (zinc finger MIZ-type containing 2)
- ZNF407 (zinc finger protein 407)
- ZNF473 (zinc finger protein 473)

Decreased expression (97):
- ABCC2 (ATP binding cassette subfamily C member 2)
- ALDH2 (aldehyde dehydrogenase 2 family member)
- ANKFY1 (ankyrin repeat and FYVE domain containing 1)
- ANTKMT (adenine nucleotide translocase lysine methyltransferase)
- ARAP3 (ArfGAP with RhoGAP domain, ankyrin repeat and PH domain 3)
- BEND5 (BEN domain containing 5)
- BEST1 (bestrophin 1)
- CD34 (CD34 molecule)
- CENPO (centromere protein O)
- CIDEC (cell death inducing DFFA like effector c)
- COPG2IT1 (COPG2 imprinted transcript 1)
- CORO7 (coronin 7)
- CORT (cortistatin)
- CPTP (ceramide-1-phosphate transfer protein)
- CROT (carnitine O-octanoyltransferase)
- CXCL2 (C-X-C motif chemokine ligand 2)
- CYP17A1 (cytochrome P450 family 17 subfamily A member 1)
- CYP2B7P (cytochrome P450 family 2 subfamily B member 7, pseudogene)
- DECR2 (2,4-dienoyl-CoA reductase 2)
- DNAJB2 (DnaJ heat shock protein family (Hsp40) member B2)
- E4F1 (E4F transcription factor 1)
- ECM2 (extracellular matrix protein 2)
- FAM135A (family with sequence similarity 135 member A)
- FGF22 (fibroblast growth factor 22)
- FKBP5 (FKBP prolyl isomerase 5)
- FRS2 (fibroblast growth factor receptor substrate 2)
- GLRA1 (glycine receptor alpha 1)
- GPATCH3 (G-patch domain containing 3)
- H2BC11 (H2B clustered histone 11)
- H4C4 (H4 clustered histone 4)
- HIVEP3 (HIVEP zinc finger 3)
- HOXA5 (homeobox A5)
- HYAL3 (hyaluronidase 3)
- IDI2-AS1 (IDI2 antisense RNA 1)
- IFITM3 (interferon induced transmembrane protein 3)
- IL12B (interleukin 12B)
- JMJD4 (jumonji domain containing 4)
- KCNS1 (potassium voltage-gated channel modifier subfamily S member 1)
- KIAA0319L (KIAA0319 like)
- KRI1 (KRI1 homolog)
- LAIR2 (leukocyte associated immunoglobulin like receptor 2)
- LIN7B (lin-7 cell polarity scaffold B)
- LRRK1 (leucine rich repeat kinase 1)
- LSP1 (lymphocyte specific protein 1)
- MAGEF1 (MAGE family member F1)
- MAP3K1 (mitogen-activated protein kinase kinase kinase 1)
- METTL8 (methyltransferase 8, tRNA N3-cytidine)
- MICOS10P1 (MICOS10 pseudogene 1)
- MUL1 (mitochondrial E3 ubiquitin protein ligase 1)
- MYBPH (myosin binding protein H)
- NABP2 (nucleic acid binding protein 2)
- NAG18
- NFE2L3 (NFE2 like bZIP transcription factor 3)
- NT5DC3 (5'-nucleotidase domain containing 3)
- P2RY1 (purinergic receptor P2Y1)
- PACC1 (proton activated chloride channel 1)
- PARP11 (poly(ADP-ribose) polymerase family member 11)
- PCDHGA10 (protocadherin gamma subfamily A, 10)
- PDE8B (phosphodiesterase 8B)
- PIP (prolactin induced protein)
- PLCD1 (phospholipase C delta 1)
- POTEKP (POTE ankyrin domain family member K, pseudogene)
- PTDSS2 (phosphatidylserine synthase 2)
- RIN1 (Ras and Rab interactor 1)
- RND1 (Rho family GTPase 1)
- RNF122 (ring finger protein 122)
- RNF126P1 (ring finger protein 126 pseudogene 1)
- RPAP2 (RNA polymerase II associated protein 2)
- RPL23AP32 (ribosomal protein L23a pseudogene 32)
- RRAS (RAS related)
- SARS2 (seryl-tRNA synthetase 2, mitochondrial)
- SETD1A (SET domain containing 1A, histone lysine methyltransferase)
- SH3TC1 (SH3 domain and tetratricopeptide repeats 1)
- SIK1 (salt inducible kinase 1)
- SLC25A23 (solute carrier family 25 member 23)
- SLC35F6 (solute carrier family 35 member F6)
- SLC67A1-AS (SLC67A1 antisense RNA)
- SNAP29 (synaptosome associated protein 29)
- SPHK1 (sphingosine kinase 1)
- SPTLC3 (serine palmitoyltransferase long chain base subunit 3)
- SUV39H2 (SUV39H2 histone lysine methyltransferase)
- TIGD6 (tigger transposable element derived 6)
- TMEM184C (transmembrane protein 184C)
- TMEM187 (transmembrane protein 187)
- TMEM212 (transmembrane protein 212)
- TPM3 (tropomyosin 3)
- TRAF2 (TNF receptor associated factor 2)
- TYW2 (tRNA wybutosine-synthesizing protein 2)
- UBTD1 (ubiquitin domain containing 1)
- VPS28 (VPS28 subunit of ESCRT-I)
- WNT16 (Wnt family member 16)
- YOD1 (YOD1 deubiquitinase)
- ZFHX3 (zinc finger homeobox 3)
- ZNF234 (zinc finger protein 234)
- ZNF528 (zinc finger protein 528)
- ZNF668 (zinc finger protein 668)
- ZNF701 (zinc finger protein 701)
